Gene list: MW-SHH-28
Species: Homo sapiens
Database: Enrichr library LINCS L1000 Chem Pert Consensus Sigs
Set type: genes differentially expressed after treatment with a drug or compound
Resource: https://maayanlab.cloud/sigcom-lincs/#/Download

Up-regulated or higher (249):
IPO13, HLA-DRA, SRSF1, PSCA, TBL1XR1, RUNX1, CRK, PURA, TCF4, CTNNB1, HOXB6, ELANE, AGR2, DACH1, MEF2C, TYRP1, ASCC3, IL1RN, MYCBP, P4HTM, OAS2, KDM3A, EFNA5, TRIM2, AMMECR1,
FGB, P4HA1, CA11, HSD17B2, PRAME, ADORA2B, SDC4, POLE2, CTSG, FCN3, PEA15, CHN1, CDC42SE1, NRIP3, GPM6B, TUBA4A, ESR1, TUBB6, EGLN3, FCER1A, WSB2, IRF7, CCDC85B, AKR7A2, TMX1,
UBE2G2, KLK8, RAB13, MYB, FAM234B, SNRPD2, PFKFB3, EXOC5, NRN1, CTSZ, ZMYND8, RPS4Y1, GRB7, INHBB, SRGN, TFF2, MSR1, CTSH, DBF4, PLS3, NFATC3, CBX6, STAT3, LMNA, COL3A1,
LEF1, GLTP, CCND1, ADH1B, TM4SF4, EMX2, ZNF395, CDC42, ZKSCAN1, CHD1L, DOCK4, MREG, NES, PON2, TNS3, RNASE1, LRIG1, GJA1, HOXB2, GASK1B, TOB1, MLPH, CYP2C9, TRIP6, CLEC11A,
KRT19, IMPDH2, KCTD12, PGC, GPM6A, FST, PPL, E2F2, DCAF10, PEG10, SCGB1D2, LAMP5, CDKN3, PPA2, AQP4, HMMR, CLEC2B, EDNRB, IFI44L, VNN1, AP1S2, ZNF281, DAAM2, ERBB3, SEMA3A,
RBM47, BUB1, DNAJA3, AK4, TRIM14, HAL, TNNT1, VSIG4, HOPX, CA12, CASP2, PLBD1, FTH1, UTP14A, MMP19, GLUL, AHCYL1, SPINK1, PIP, EHD4, FGFR1, HBB, HEBP1, AKR7A3, NREP,
RHOB, JADE1, SLC39A8, SPP1, BTBD2, ASPN, NRIP1, SPRY2, SCGB2A2, RNF187, SLC2A1, BLNK, ICA1, NDUFS7, LYPLA1, LTBP3, BCHE, MID1, LPL, CNN2, TLR4, BST2, AQP9, MRTFB, METRN,
RNASET2, CST6, PAPOLA, F13A1, TRAM1, ALOX5AP, GHR, TPBG, DLGAP5, S100A9, B4GAT1, UBE2M, TSPAN31, ITFG1, FAR2, FBXO11, TLE1, ACP6, SHB, TGFBI, CD14, NMU, MS4A4A, MUC1, RAB11FIP1,
KIAA0930, RGCC, PLK1, PRDX2, RAB25, ATG3, S100A8, BEX1, RBBP4, INTS3, TSPO, NUP62, BMP4, QDPR, CCR1, THBS2, COG2, GNA15, CXCL5, FBLN1, MKNK1, CFD, HK1, SDC2, MECOM,
TWIST1, SMARCD2, HPGD, EPB41L4B, EIF5, LHFPL6, CYB5A, NDUFA3, SPCS1, CXADR, TTC39A, CD36, NETO2, DHRS3, DCPH1, CLEC2D, HILPDA, TDP1, EIF2S3, SCNN1A, CRABP2, TPST2, CSRP2, NXT2

Down-regulated or lower (241):
AASDHPPT ABAT ABCB1 ABCC4 ACAD8 ACE2 ADGRG6 AHSG AKR1B1 AKR1C1 AKR1C2 ALDH1A3 AMDHD2 ANK2 ANK3 ANPEP ANXA1 ANXA3 APOA2 AQP3 ARG2 ASAH1 ASRGL1 ASS1 ATF3
AUH BBOX1 BCL2 BID BTG2 BTK BUB1B C2CD2L CALCA CAPN3 CASP10 CASP7 CCDC28A CCL19 CCN1 CCNE2 CCPG1 CD244 CD37 CD55 CDKN1A CDKN1C CEACAM7 CFI CHIC2
CKB CLCA4 CLDN3 CLIC5 CLINT1 CLU COBL COL14A1 COL9A3 COQ8A CORO1A CRISPLD2 CTSW CXCL12 CXCL13 CXCL9 CYB561 CYBA CYP1A1 CYP1B1 DAPK1 DDIT4 DDX10 DEPTOR DHRS2
DLK1 DNAJB4 DOK5 DYRK3 DYSF EAPP EBAG9 EPCAM F2RL1 FASTKD5 FBXO21 FGFR4 FLRT3 FNBP1 FOLR1 FOS FXYD6 GADD45B GCH1 GDPD5 GLB1L2 GLS GMPR GNAI1 GNE
GOLGA8A GOT1 GPD1L GREB1 HERPUD1 HES1 HEXA HMGB2 HMGCS1 HMOX1 ID1 IGFBP5 IGFBP6 IL16 IL1R1 IL2RG ITPR3 KCNK5 KIAA0513 KIFAP3 KLF2 KLHL21 KLHL9 KLK3 KRT81
L1CAM LGALS2 LGALS3BP LGR4 LRRC8D LXN LYL1 MALL MAOB MATN2 MBNL2 MDK MEIS2 MPZL2 MTERF3 MUC16 NAAA NCAPD3 NCK1 NEU1 NPC1 NPY NQO2 NR4A1 NR4A2
NRCAM NUDT9 ODC1 OSBPL10 OXR1 P2RX5 PAN2 PARM1 PDCD4 PDE8A PDLIM3 PDZK1IP1 PEG3 PENK PLA2G2A PLCB1 PLPP1 PLS1 PLSCR4 PMAIP1 POLB PPIB PRKCA PRPH PTS
PXMP2 RAB29 RAB33A RAP1GDS1 RGS1 RGS10 RLN1 RNF8 SAR1B SATB2 SC5D SCG2 SCRG1 SERINC5 SERPINE2 SERPING1 SFRP4 SIK3 SLC17A3 SLC19A2 SLC24A3 SLC25A36 SLC26A2 SLC27A6 SLC47A1
SLC4A4 SLC6A15 SLCO3A1 SLPI SMPDL3A SMS SNX7 SOAT1 SPTSSA STAT1 STIMATE STK38 SUCO SUPV3L1 SVIL TAGLN TARP TFPI2 TGIF1 THBS1 THYN1 TIMP1 TIPARP TJP2 TM4SF1
TMEM131L TMT1A TNFAIP8 TOR1A TP53BP1 TPPP3 TRANK1 TRIM36 TRPM4 TXNRD1 UBE2A VCAM1 WFDC2 WIPI2 XPO7 ZDHHC6
